Set: A549 CRIZOTINIB 1ΜM 24H
Species: Homo sapiens
Database: Enrichr library Sciplex Drug Perturbation Signatures 2025
Set type: genes differentially expressed after treatment with a drug or compound
Resource: https://jaspar.elixir.no/

Up-regulated or higher (499):
ABCC2, ABHD3, ABL1, ABTB3, ACACA, ACAP2, ACLY, ACTG1, ACTN4, ADAR, AFF1, AFG2A, AGAP1, AK3, AKR1A1, AKR1C1, AKR1C2, AKR1C3, ALDH1A1, ALDH3A1, ALDH3B1, ALG3, ANKAR, ANKIB1, ANKS1B,
ANO10, ANP32A, ANXA1, ANXA13, ANXA2, ANXA4, AP2M1, AP3D1, APPBP2, APRT, APTX, AREG, ARHGAP18, ARHGAP32, ARHGEF9, ARL15, ARL4C, ARMH3, ARPC1B, ASAP1, ASCC3, ASTN2, ASXL2, ATP5MC2, ATP6V0A1,
ATP6V0E1, ATXN7L1, B9D1, BAX, BCL2L1, BDP1, BICC1, BICD1, BLTP1, BMPR2, BRCA1, BTBD7, BUD23, CA12, CADM1, CALM1, CAMK1D, CAPZB, CASK, CAV1, CAVIN1, CCDC6, CCDC82, CCND1, CCND3,
CCSER2, CCT5, CD151, CD63, CD99L2, CDC16, CDCA2, CDK6, CDPF1, CELF1, CEMIP2, CFLAR, CHCHD6, CHD9, CLIP1, CLSPN, CLSTN1, CLU, CMIP, CMPK1, CNNM2, COP1, CORIN, COX5B, COX7A2,
CPEB3, CPEB4, CST3, CXCL5, CYFIP1, CYP4F3, CYTH3, DAND5, DBF4B, DCAF6, DCAKD, DCUN1D1, DCUN1D2, DDAH1, DEGS1, DENND11, DHX29, DIDO1, DIP2B, DMTN, DNAH14, DNM1, DNMT3A, DNMT3B, DPYD,
DUSP16, DYRK1A, ECHDC1, ECHDC2, EFR3A, EHBP1L1, EIF5AL1, ELOVL6, EML3, ENAH, EPHX1, EPN2, EPS8L2, ERGIC1, ERN1, ERP44, EVA1C, EVL, EXOC4, EXOC6B, EXOC7, EXT1, EXTL3, FADS2, FAM120C,
FAM222B, FAM50A, FBN2, FBXL5, FCHSD2, FDFT1, FDPS, FGD4, FHIT, FLNB, FMNL2, FPGS, FRMD5, FTO, FXYD5, GCNT2, GIPC1, GLIS3, GNB1, GNG12, GOLT1A, GPR39, GRID1, GRIN2B, GTF2I,
GUF1, GULP1, HAVCR1, HCFC1, HDAC8, HEATR5A, HECW1, HERC4, HEXA, HLCS, HORMAD1, HS2ST1, HSD17B14, IBTK, IGF1R, IGF2BP3, IGSF11, IKBKB, ILF3, IQGAP2, IRAK2, ITGA3, JAKMIP3, JAZF1, KDM2A,
KIAA0319L, KIF4A, KIFC3, KLHL22, KPNA1, KPNA6, KPNB1, KRT18, KRT19, KRT8, KRT81, KYAT1, KYNU, L3HYPDH, LARGE1, LARP1, LASP1, LDAH, LDLR, LIAS, LOC112694756, LPIN1, LPP, LRP1B, LRRC58,
LRRK1, MAGI3, MAML2, MAML3, MANBA, MAP1B, MAP3K3, MAP3K8, MAP7, MAST2, MAST4, MBD5, MBNL2, MDM2, MED13L, MEGF9, MEIS2, MFHAS1, MGAT5, MGME1, MGST1, MGST3, MICU1, MLLT10, MMAB,
MPG, MPRIP, MROH1, MRPL30, MRTFA, MTCL1, MUSK, MYCBP2, MYO10, MYOF, N4BP2L2, NBEAL1, NCBP3, NCOA3, NDRG1, NDUFAF2, NDUFAF6, NF1, NFATC3, NKAIN3, NLN, NPLOC4, NR3C1, NR5A2, NR6A1,
NRCAM, NRG1, NRP1, NSMCE2, NTN4, OAZ1, OGDH, OGG1, OSMR, P3H2, PACSIN2, PALS2, PARD3, PARD3B, PARVB, PBX1, PCDH9, PCDHB11, PCDHB16, PDCD6IP, PDE3A, PDGFD, PDZD8, PEMT, PERP,
PFN1, PHF12, PHF3, PHGDH, PHTF2, PIGG, PIK3CB, PLD3, PLD5, PLEKHH2, POLA1, POLR2L, PPFIA1, PPP1R2, PPP2R5E, PPP3CB, PPP4R3B, PRAG1, PRG2, PRKCA, PRKCE, PROC, PROCR, PRSS23, PSMD4,
PTAR1, PTBP2, PTEN, PTGES3, PTMS, PTPRG, PTPRJ, PTPRM, PYGO1, RAB10, RAB28, RAB29, RAB3GAP2, RACK1, RASSF3, RBCK1, RBM20, RBM26, RBMS1, RBPMS, RECK, REV3L, REXO2, RGPD1, RHOBTB3,
RHOT1, RNF121, RNFT2, ROCK1, ROCK2, RPAP3, RPL13A, RPL30, RPL32, RPL36, RPL4, RPL5, RPLP2, RPS19, RPS2, RPS24, RPS3, RPS4X, RPS5, RPS8, RPTOR, RSRC1, RTN4RL2, RUSC2, S100A10,
S100A4, SACK1H, SAMD5, SANBR, SBNO1, SCD, SCD5, SCFD1, SELENOI, SEMA3A, SERPINE1, SESN3, SH3PXD2B, SHROOM3, SIPA1L1, SIPA1L3, SKAP2, SKIC3, SLC25A5, SLC35F3, SLC3A2, SLC45A4, SLC67A1, SLC7A11, SLX4IP,
SMAD3, SMARCC1, SMG6, SMIM44, SMYD3, SNX25, SOCS6, SOD1, SPAST, SPATA17, SPECC1, SPIDR, SPIRE1, SQSTM1, SRBD1, SRC, SREBF2, SRGAP2, SSH2, STRBP, STX6, SWAP70, SYNGAP1, TANC1, TBC1D22B,
TBC1D5, TBC1D9B, TCF20, TEAD1, TENM3, TERF2, TFCP2, THSD4, THSD7A, TIMP2, TM4SF20, TM7SF3, TMCC1, TMEM117, TMEM135, TMEM156, TMEM41B, TMSB10, TMTC3, TNFAIP8, TNFSF15, TNS3, TOP6BL, TP63, TPCN1,
TRAF3, TRAM1, TRIM28, TRIML2, TRIP11, TRPM7, TSKU, TSR1, TTBK2, TTC28, TTLL10, TUT4, TXNRD1, UBC, UBE2H, UBL4A, UBTF, UCHL1, UCP2, UGGT2, UQCRC1, USP25, UTP20, UTY, VCAN,
VDAC2, VOPP1, VPS13D, VTI1A, WDR59, WDR70, WDR72, WDR83OS, WWC1, WWC3, WWP2, XPC, XRCC2, XRN1, YES1, YLPM1, ZBTB20, ZDHHC6, ZFAND3, ZFAND5, ZFHX3, ZNF592, ZNF623, ZSWIM6

Down-regulated or lower (499):
ENO1 MORF4L1 NCOA2 VPS35 TOM1L1 KIF2A MUC5AC BRIP1 LARP4B NOSTRIN GPBP1 RORA HSPB1 GRAMD1B HSPA9 PIAS1 ATP2A2 MIA2 AP2B1 GANAB TESC TACC2 JMJD1C SIDT1 AP1G1
CTDSPL2 SLC12A2 EIF3K SND1 SLC27A2 NCAPG2 EIF3E USP36 NBR1 MACROD2 CUX1 AKR1B10 UNC5D ID1 OPHN1 EIF2S2 PPM1G GDI2 OS9 PRKRIP1 CHFR RBM6 UBR4 TRA2A PDLIM5
FCGBP SDCCAG8 LRP6 PABPC1 H4C3 ATP2B1 GRB2 IL6ST PDE7B FN1 PSME4 OGA PPP1R15B GRIN2D PRKD2 EPS8 SMOC1 FILIP1 ZNF146 PLEC RPS15 FTL LMAN1 HNRNPA3 HECTD1
XPO1 RPS20 ZKSCAN1 TASOR2 EFTUD2 ARHGAP35 UBE2D3 FAT1 PTPN12 CMTM4 EIF2S3 LANCL2 GPC6 CCDC47 RPLP0 CSTPP1 KANTR ARID4B COMMD1 ARIH1 HNRNPA1 CPNE4 PRRC2C CDC27 CSPP1
RNF34 CNKSR3 LRP10 ANKRD27 RAD51D CD46 MLEC TBC1D8 HSDL2 GOLGB1 FGB TBC1D14 GTF3C2 SETBP1 QRICH1 JPT1 XPO6 NUDC B4GALT1 CALU DDX56 NHSL1 ARHGAP12 PIP5K1A UTRN
ZBTB35 PHACTR4 PELI2 SLC22A23 DAG1 HGD PDXDC1 ASPM PIK3C2A WAC BUB1 GPX2 ECE1 ANKRD44 RTN4 SMURF2 IPO7 P3H4 PDIA4 PNPT1 PM20D1 ASPH UBE2R2 SERINC5 MCU
WWOX RAB2A MNAT1 PDE4D MLPH PFKFB3 PALLD TMTC2 PKN2 SPTLC2 SELENOS IER3 METTL16 AOPEP ASH1L ESYT2 LDHB SLTM SRFBP1 USP3 SMOX CRTC3 CNTN1 ATP1B1 DCAF7
IGFBP4 MPHOSPH9 PLCB4 PUM1 VCL CLTC ANK3 CHD7 RPL8 ARFGEF1 RPL7A HACD3 LRP8 YARS1 MASTL ITGB1 TANC2 PHIP RIOK3 VPS13A MAPK6 MDFIC AKAP13 PTBP3 GATAD2B
EPC2 PTPRF BTAF1 LRRC41 DHX32 PI4KA MBTD1 CRK SPPL2A TPM1 KIF13A HNRNPR CBL FLNA ERC1 POLR2A DENND4A SLC19A1 ST6GAL2 USP8 MDN1 NCOR1 SLC1A5 VRK2 DKK1
RAP1B SMG5 CUL3 SCAMP2 VIM SHTN1 LDHA PAFAH1B1 FAM120A NQO1 APBB2 EDF1 R3HDM1 LHFPL2 PSD3 GSE1 TBCA LPGAT1 PHLPP1 POC1B MKLN1 EML4 CKAP4 EPAS1 LGR4
ATG4B PHF21A SKIL TALDO1 GPRC5A KANSL1 SLC25A2 RARRES1 HDAC1 TAF15 ANKRD17 KTN1 KMT2E CP EFNA5 TNRC6B OXSR1 YWHAQ SLC25A37 DNM2 RPL27A OLA1 PRKAG1 TM4SF1 KMT5B
ARHGAP26 THADA MKI67 PHKB CORO2A SNAPC3 CDC42SE2 FOXK1 PLA2G4A ATXN3 CWC27 GGNBP2 CNTNAP3B RSF1 PPP6R3 MTUS1 CBX5 EMP2 SETD5 RNF213 ZMIZ1 RICTOR PPP1R9A RPLP1 UNC13B
SDF4 CDC42BPA SLC23A1 ADNP SNX6 TPI1 KLF5 IGFBP3 CLPTM1 AHCYL2 SETD2 GAPDH STRN3 CKAP5 GRAMD1A KIF14 SYNJ2 PUS7 NUP153 RERE NUP160 SCMH1 RPS16 ABL2 YWHAE
LTBP3 RAD51B MYO18A PTPN3 RPS11 TPR TAOK1 BIRC6 PDS5A ALDH3A2 RHPN2 ANLN CRIM1 BCLAF1 ZMYM2 RAB1A SLC38A2 GPATCH8 NUCKS1 JUP ZNF644 FANCL ECI1 KHDC4 PER2
RPL19 CENPF MECP2 TPX2 CYP24A1 ZFYVE16 DLGAP5 RAPGEF1 EHBP1 NHP2 ITPR2 TMEM120B DHDDS BRI3BP SLA2 YWHAZ KRT7 ALDH2 GSR WDR36 LYRM4 SH3D19 RPSA NFIA GPCPD1
LGALS3BP TMED10 USP34 CACNA1D SCLT1 IRS2 ZCCHC7 CLIP2 TBCE TNRC18 CHD8 NECTIN2 CLMN YTHDC2 THRB DIAPH1 RAD23B SEC11A TNFRSF1A MUC5B MORF4L2 ARF4 ALDH7A1 NOP58 PKM
DSTN POM121C BAZ1A YBX3 ACTR2 FA2H FGA IQGAP1 FAM107B PLEKHG2 VMP1 ETF1 SERPINA2 HUWE1 PLAUR SLCO3A1 SNX9 UBE3C MAPK1IP1L BMPR1B FAF2 FAM177A1 FBXL17 ALDH18A1 SHLD1
VASP ITGA6 PPP3CA BAIAP2L1 VPS26C TMEM245 BRD10 CCNI PPP6R2 ARHGEF28 MED13 TTC19 TPM4 LSG1 PRKDC PCED1B OSBPL9 CAPNS1 ZFR AKT3 FBXO21 SH3KBP1 EIF1 GLG1 MTDH
FBXL20 YY1 RAP1GAP2 TFPI CCT4 CEP350 BLTP2 EZR ITGB5 SLC22A3 SENP6 GPHN SUGP2 FAM13A FGG PDIA3 DLGAP4 NR1D2 PARN MYADM GCLC KIF5B KIF13B RPL23 CALR
SRPK1 MYO5A CSNK2A2 ERRFI1 SBF2 RRBP1 ABCC3 RBL2 AGPAT3 SYT1 CACNA2D1 CWF19L1 PCYOX1 TOR1AIP2 RIN2 VPS72 HSPD1 MTCH2 HSP90AA1 RPN2 ERCC6L2 SOS2 WWTR1 IGF2BP2
